CPC001 VCAP 6H-piretanide-10.0
Homo sapiens, Enrichr library LINCS L1000 Chem Pert

Set type: genes differentially expressed after treatment with a drug or compound
Resource: https://clue.io/

Up-regulated or higher (1):
CPA2

Down-regulated or lower (12):
APEH, APMAP, BMP15, CCDC33, CD84, CDC14B, GOLGB1, HLA-DMA, HLA-DRA, ITGA8, LYRM1, TMEM230
